# Cytarabine_SW 1271

Organism: Homo sapiens
Source: Harmonizome dataset Tahoe Therapeutics Tahoe 100M Perturbation Atlas
Set type: drug perturbation
Association: gene-drug perturbation associations by differential expression of gene following drug perturbation
Measurement: gene expression by RNA-seq

Cytarabine perturbation in SW 1271 cell line (Tahoe Therapeutics)

Increased expression (100):
- WAC (WW domain containing adaptor with coiled-coil)
- NUP58 (nucleoporin 58)
- HILPDA (hypoxia inducible lipid droplet associated)
- PTMA (prothymosin alpha)
- RBPJ (recombination signal binding protein for immunoglobulin kappa J region)
- SETD5 (SET domain containing 5)
- TAF1D (TATA-box binding protein associated factor, RNA polymerase I subunit D)
- PNISR (PNN interacting serine and arginine rich protein)
- SPAG9 (sperm associated antigen 9)
- NAP1L1 (nucleosome assembly protein 1 like 1)
- SLC2A3 (solute carrier family 2 member 3)
- SNX14 (sorting nexin 14)
- ITCH (itchy E3 ubiquitin protein ligase)
- MATR3 (matrin 3)
- TRA2A (transformer 2 alpha homolog)
- MAP3K2 (mitogen-activated protein kinase kinase kinase 2)
- SET (SET nuclear proto-oncogene)
- KIF5B (kinesin family member 5B)
- RICTOR (RPTOR independent companion of MTOR complex 2)
- SEPTIN7 (septin 7)
- P4HA1 (prolyl 4-hydroxylase subunit alpha 1)
- RSRC2 (arginine and serine rich coiled-coil 2)
- ZNF292 (zinc finger protein 292)
- SREK1 (splicing regulatory glutamic acid and lysine rich protein 1)
- HELZ (helicase with zinc finger)
- HNRNPU (heterogeneous nuclear ribonucleoprotein U)
- RPS12 (ribosomal protein S12)
- LRRFIP2 (LRR binding FLII interacting protein 2)
- NPM1 (nucleophosmin 1)
- TRIO (trio Rho guanine nucleotide exchange factor)
- ERO1A (endoplasmic reticulum oxidoreductase 1 alpha)
- RAB6A (RAB6A, member RAS oncogene family)
- SRPK2 (SRSF protein kinase 2)
- PARD3 (par-3 family cell polarity regulator)
- RPS3 (ribosomal protein S3)
- PUM2 (pumilio RNA binding family member 2)
- CXCL8 (C-X-C motif chemokine ligand 8)
- FNDC3B (fibronectin type III domain containing 3B)
- WSB1 (WD repeat and SOCS box containing 1)
- IER3 (immediate early response 3)
- UBR5 (ubiquitin protein ligase E3 component n-recognin 5)
- RNF145 (ring finger protein 145)
- TFG (trafficking from ER to golgi regulator)
- NUCKS1 (nuclear casein kinase and cyclin dependent kinase substrate 1)
- VIM (vimentin)
- HSP90AA1 (heat shock protein 90 alpha family class A member 1)
- MIS18BP1 (MIS18 binding protein 1)
- FAM13A (family with sequence similarity 13 member A)
- DGKD (diacylglycerol kinase delta)
- MEF2A (myocyte enhancer factor 2A)
- XPO1 (exportin 1)
- GPBP1 (GC-rich promoter binding protein 1)
- ANLN (anillin, actin binding protein)
- RAB1A (RAB1A, member RAS oncogene family)
- MIER1 (MIER1 transcriptional regulator)
- PRELID2 (PRELI domain containing 2)
- ANXA2 (annexin A2)
- HSP90AB1 (heat shock protein 90 alpha family class B member 1)
- RBM39 (RNA binding motif protein 39)
- AKAP10 (A-kinase anchoring protein 10)
- ELF2 (E74 like ETS transcription factor 2)
- UBA6 (ubiquitin like modifier activating enzyme 6)
- CHD1 (chromodomain helicase DNA binding protein 1)
- RLF (RLF zinc finger)
- SEPTIN2 (septin 2)
- HNRNPC (heterogeneous nuclear ribonucleoprotein C)
- NUP153 (nucleoporin 153)
- RBM25 (RNA binding motif protein 25)
- IGF2BP2 (insulin like growth factor 2 mRNA binding protein 2)
- BHLHE40 (basic helix-loop-helix family member e40)
- SCAF11 (SR-related CTD associated factor 11)
- YWHAZ (tyrosine 3-monooxygenase/tryptophan 5-monooxygenase activation protein zeta)
- TM9SF2 (transmembrane 9 superfamily member 2)
- TENT2 (terminal nucleotidyltransferase 2)
- RPS17 (ribosomal protein S17)
- MAP4K5 (mitogen-activated protein kinase kinase kinase kinase 5)
- SPTBN1 (spectrin beta, non-erythrocytic 1)
- WDR43 (WD repeat domain 43)
- NGLY1 (N-glycanase 1)
- BIRC2 (baculoviral IAP repeat containing 2)
- TTK (TTK protein kinase)
- CNOT2 (CCR4-NOT transcription complex subunit 2)
- NPEPPS (aminopeptidase puromycin sensitive)
- NBAS (NBAS subunit of NRZ tethering complex)
- DTNA (dystrobrevin alpha)
- RPL37A (ribosomal protein L37a)
- UBQLN1 (ubiquilin 1)
- KMT2E (lysine methyltransferase 2E (inactive))
- RBM27 (RNA binding motif protein 27)
- POTEF (POTE ankyrin domain family member F)
- ZMYM2 (zinc finger MYM-type containing 2)
- LRCH1 (leucine rich repeats and calponin homology domain containing 1)
- BIRC3 (baculoviral IAP repeat containing 3)
- MT2A (metallothionein 2A)
- FXR1 (FMR1 autosomal homolog 1)
- LUC7L3 (LUC7 like 3 pre-mRNA splicing factor)
- ECT2 (epithelial cell transforming 2)
- ZFAND3 (zinc finger AN1-type containing 3)
- BCLAF1 (BCL2 associated transcription factor 1)
- CUL3 (cullin 3)

Decreased expression (100):
- OSMR (oncostatin M receptor)
- LOC112694756 (uncharaterized LOC112694756)
- INTS6 (integrator complex subunit 6)
- ZSWIM6 (zinc finger SWIM-type containing 6)
- ATM (ATM serine/threonine kinase)
- HMGA2 (high mobility group AT-hook 2)
- DPYD (dihydropyrimidine dehydrogenase)
- IGFBP3 (insulin like growth factor binding protein 3)
- SEMA3A (semaphorin 3A)
- PCNX4 (pecanex 4)
- THSD4 (thrombospondin type 1 domain containing 4)
- HSP90B1 (heat shock protein 90 beta family member 1)
- ATF7IP (activating transcription factor 7 interacting protein)
- ZBTB20 (zinc finger and BTB domain containing 20)
- PHLDB2 (pleckstrin homology like domain family B member 2)
- ABL2 (ABL proto-oncogene 2, non-receptor tyrosine kinase)
- GPC6 (glypican 6)
- DYNC1H1 (dynein cytoplasmic 1 heavy chain 1)
- TUBB4B (tubulin beta 4B class IVb)
- BICD1 (BICD cargo adaptor 1)
- SLC38A2 (solute carrier family 38 member 2)
- PITPNC1 (phosphatidylinositol transfer protein cytoplasmic 1)
- FMN1 (formin 1)
- MACF1 (microtubule actin crosslinking factor 1)
- DSCAM (DS cell adhesion molecule)
- SEMA4B (semaphorin 4B)
- SRGAP1 (SLIT-ROBO Rho GTPase activating protein 1)
- IMMP2L (inner mitochondrial membrane peptidase subunit 2)
- BCAR3 (BCAR3 adaptor protein, NSP family member)
- TBC1D8 (TBC1 domain family member 8)
- MAP1B (microtubule associated protein 1B)
- FNIP1 (folliculin interacting protein 1)
- NEDD4L (NEDD4 like E3 ubiquitin protein ligase)
- ELL2 (elongation factor for RNA polymerase II 2)
- PRH1 (proline rich protein HaeIII subfamily 1)
- NABP1 (nucleic acid binding protein 1)
- DST (dystonin)
- IL1RAP (interleukin 1 receptor accessory protein)
- ANKRD28 (ankyrin repeat domain 28)
- EPAS1 (endothelial PAS domain protein 1)
- SEPTIN10 (septin 10)
- EXOC6B (exocyst complex component 6B)
- WWTR1 (WW domain containing transcription regulator 1)
- RANBP17 (RAN binding protein 17)
- SLC36A4 (solute carrier family 36 member 4)
- PRSS23 (serine protease 23)
- VCL (vinculin)
- STARD13 (StAR related lipid transfer domain containing 13)
- PHF14 (PHD finger protein 14)
- FAM114A1 (family with sequence similarity 114 member A1)
- TEAD1 (TEA domain transcription factor 1)
- ETS1 (ETS proto-oncogene 1, transcription factor)
- EP400 (E1A binding protein p400)
- SMYD3 (SET and MYND domain containing 3)
- MBD5 (methyl-CpG binding domain protein 5)
- ZC3H12C (zinc finger CCCH-type containing 12C)
- EXT1 (exostosin glycosyltransferase 1)
- ZBTB38 (zinc finger and BTB domain containing 38)
- MAP3K20 (mitogen-activated protein kinase kinase kinase 20)
- WDR70 (WD repeat domain 70)
- ZNF655 (zinc finger protein 655)
- SPTAN1 (spectrin alpha, non-erythrocytic 1)
- TAS2R14 (taste 2 receptor member 14)
- ASPM (assembly factor for spindle microtubules)
- RAD51B (RAD51 paralog B)
- GOLGB1 (golgin B1)
- STAU2 (staufen double-stranded RNA binding protein 2)
- SIK2 (salt inducible kinase 2)
- EXOC4 (exocyst complex component 4)
- ATP9B (ATPase phospholipid transporting 9B)
- BASP1 (brain abundant membrane attached signal protein 1)
- CPEB4 (cytoplasmic polyadenylation element binding protein 4)
- EFNA5 (ephrin A5)
- TBCA (tubulin folding cofactor A)
- ZC3H12B (zinc finger CCCH-type containing 12B)
- CAB39 (calcium binding protein 39)
- COPB1 (coat protein complex I subunit beta 1)
- DDX17 (DEAD-box helicase 17)
- PCNX2 (pecanex 2)
- MBNL2 (muscleblind like splicing regulator 2)
- RASAL2 (RAS protein activator like 2)
- REV3L (REV3 like, DNA directed polymerase zeta catalytic subunit)
- MSRB3 (methionine sulfoxide reductase B3)
- MBTD1 (mbt domain containing 1)
- SDCCAG8 (SHH signaling and ciliogenesis regulator SDCCAG8)
- DNER (delta/notch like EGF repeat containing)
- RIGI (RNA sensor RIG-I)
- RPL19 (ribosomal protein L19)
- CENPF (centromere protein F)
- SAMD4A (sterile alpha motif domain containing 4A)
- BBX (BBX high mobility group box domain containing)
- ACTG1 (actin gamma 1)
- BPTF (bromodomain PHD finger transcription factor)
- NUFIP2 (nuclear FMR1 interacting protein 2)
- TSC22D1 (TSC22 domain family member 1)
- NINL (ninein like)
- RSU1 (Ras suppressor protein 1)
- MDGA2 (MAM domain containing glycosylphosphatidylinositol anchor 2)
- EPC2 (enhancer of polycomb 2)
- SETX (senataxin)
